Gene list: BAY1125976_SW 900
Species: Homo sapiens
Database: Harmonizome dataset Tahoe Therapeutics Tahoe 100M Perturbation Atlas
Description: BAY1125976 perturbation in SW 900 cell line (Tahoe Therapeutics)
Set type: drug perturbation
Association: gene-drug perturbation associations by differential expression of gene following drug perturbation
Measurement: gene expression by RNA-seq

Increased expression (100):
- HSP90B1 (heat shock protein 90 beta family member 1)
- ASPH (aspartate beta-hydroxylase)
- MYH9 (myosin heavy chain 9)
- AKAP12 (A-kinase anchoring protein 12)
- PPP1R15A (protein phosphatase 1 regulatory subunit 15A)
- HSPA5 (heat shock protein family A (Hsp70) member 5)
- NPM1 (nucleophosmin 1)
- ZSWIM6 (zinc finger SWIM-type containing 6)
- ENO1 (enolase 1)
- VIM (vimentin)
- HSP90AB1 (heat shock protein 90 alpha family class B member 1)
- EXT1 (exostosin glycosyltransferase 1)
- HSP90AA1 (heat shock protein 90 alpha family class A member 1)
- YWHAZ (tyrosine 3-monooxygenase/tryptophan 5-monooxygenase activation protein zeta)
- HIVEP2 (HIVEP zinc finger 2)
- PLOD2 (procollagen-lysine,2-oxoglutarate 5-dioxygenase 2)
- MT2A (metallothionein 2A)
- CRIM1 (cysteine rich transmembrane BMP regulator 1)
- SFTPA2 (surfactant protein A2)
- ATP2B1 (ATPase plasma membrane Ca2+ transporting 1)
- CALM2 (calmodulin 2)
- ERRFI1 (ERBB receptor feedback inhibitor 1)
- TPI1 (triosephosphate isomerase 1)
- SVIL (supervillin)
- TMSB4X (thymosin beta 4 X-linked)
- AHNAK (AHNAK nucleoprotein)
- PITPNC1 (phosphatidylinositol transfer protein cytoplasmic 1)
- NAP1L1 (nucleosome assembly protein 1 like 1)
- PLEC (plectin)
- SQSTM1 (sequestosome 1)
- ANKRD28 (ankyrin repeat domain 28)
- FAT1 (FAT atypical cadherin 1)
- HSPA8 (heat shock protein family A (Hsp70) member 8)
- ATF6 (activating transcription factor 6)
- TPT1 (tumor protein, translationally-controlled 1)
- SMAD3 (SMAD family member 3)
- ANGPTL4 (angiopoietin like 4)
- BNIP3 (BCL2 interacting protein 3)
- PLIN2 (perilipin 2)
- CALR (calreticulin)
- SPTBN1 (spectrin beta, non-erythrocytic 1)
- TPM3 (tropomyosin 3)
- AGPAT4 (1-acylglycerol-3-phosphate O-acyltransferase 4)
- FAM107B (family with sequence similarity 107 member B)
- RFX2 (regulatory factor X2)
- RPL26 (ribosomal protein L26)
- LAMC1 (laminin subunit gamma 1)
- EIF4A1 (eukaryotic translation initiation factor 4A1)
- DSCAM (DS cell adhesion molecule)
- DUSP6 (dual specificity phosphatase 6)
- LTBP1 (latent transforming growth factor beta binding protein 1)
- ABL2 (ABL proto-oncogene 2, non-receptor tyrosine kinase)
- APLP2 (amyloid beta precursor like protein 2)
- EZR (ezrin)
- RPS27 (ribosomal protein S27)
- HNRNPA1 (heterogeneous nuclear ribonucleoprotein A1)
- PRRC2C (proline rich coiled-coil 2C)
- KTN1 (kinectin 1)
- ITPRID2 (ITPR interacting domain containing 2)
- RPL37A (ribosomal protein L37a)
- YWHAE (tyrosine 3-monooxygenase/tryptophan 5-monooxygenase activation protein epsilon)
- RPS8 (ribosomal protein S8)
- EMP1 (epithelial membrane protein 1)
- EREG (epiregulin)
- LMO7 (LIM domain 7)
- APP (amyloid beta precursor protein)
- ELL2 (elongation factor for RNA polymerase II 2)
- ATF3 (activating transcription factor 3)
- CRY1 (cryptochrome circadian regulator 1)
- SRRM2 (serine/arginine repetitive matrix 2)
- GALNT2 (polypeptide N-acetylgalactosaminyltransferase 2)
- RPS12 (ribosomal protein S12)
- NFE2L1 (NFE2 like bZIP transcription factor 1)
- CAPN2 (calpain 2)
- HYOU1 (hypoxia up-regulated 1)
- HNRNPA2B1 (heterogeneous nuclear ribonucleoprotein A2/B1)
- ARL6IP1 (ARL6 interacting reticulophagy regulator 1)
- NR3C1 (nuclear receptor subfamily 3 group C member 1)
- NFATC2 (nuclear factor of activated T cells 2)
- ATP1B1 (ATPase Na+/K+ transporting subunit beta 1)
- SGMS2 (sphingomyelin synthase 2)
- EIF1 (eukaryotic translation initiation factor 1)
- CANX (calnexin)
- RPL3 (ribosomal protein L3)
- CTNNB1 (catenin beta 1)
- MACF1 (microtubule actin crosslinking factor 1)
- EGFR (epidermal growth factor receptor)
- MYOF (myoferlin)
- NUMA1 (nuclear mitotic apparatus protein 1)
- SEPTIN9 (septin 9)
- CLIP2 (CAP-Gly domain containing linker protein 2)
- MYL6 (myosin light chain 6)
- CEP350 (centrosomal protein 350)
- KCNK1 (potassium two pore domain channel subfamily K member 1)
- RPL23 (ribosomal protein L23)
- TRIO (trio Rho guanine nucleotide exchange factor)
- RACK1 (receptor for activated C kinase 1)
- SAMD4A (sterile alpha motif domain containing 4A)
- BASP1 (brain abundant membrane attached signal protein 1)
- IQGAP1 (IQ motif containing GTPase activating protein 1)

Decreased expression (100):
- GAPDH (glyceraldehyde-3-phosphate dehydrogenase)
- NRG1 (neuregulin 1)
- HMGA2 (high mobility group AT-hook 2)
- NDRG1 (N-myc downstream regulated 1)
- FN1 (fibronectin 1)
- RBPJ (recombination signal binding protein for immunoglobulin kappa J region)
- P4HB (prolyl 4-hydroxylase subunit beta)
- FTH1 (ferritin heavy chain 1)
- PTGS2 (prostaglandin-endoperoxide synthase 2)
- PHLDA1 (pleckstrin homology like domain family A member 1)
- CYP1B1 (cytochrome P450 family 1 subfamily B member 1)
- GLIS3 (GLIS family zinc finger 3)
- GRB10 (growth factor receptor bound protein 10)
- VEGFA (vascular endothelial growth factor A)
- POTEF (POTE ankyrin domain family member F)
- GBE1 (1,4-alpha-glucan branching enzyme 1)
- ZFP36L1 (ZFP36 like 1 zinc finger CCCH-type)
- NRP1 (neuropilin 1)
- EGR1 (early growth response 1)
- SYT1 (synaptotagmin 1)
- RICTOR (RPTOR independent companion of MTOR complex 2)
- TMEM165 (transmembrane protein 165)
- MBD5 (methyl-CpG binding domain protein 5)
- CCNL1 (cyclin L1)
- MRPS6 (mitochondrial ribosomal protein S6)
- RUNX2 (RUNX family transcription factor 2)
- WAC (WW domain containing adaptor with coiled-coil)
- ITGA1 (integrin subunit alpha 1)
- FOSL1 (FOS like 1, AP-1 transcription factor subunit)
- KDM5B (lysine demethylase 5B)
- EPS8 (EGFR pathway substrate 8, signaling adaptor)
- ATN1 (atrophin 1)
- OSMR (oncostatin M receptor)
- ZCCHC7 (zinc finger CCHC-type containing 7)
- CPEB4 (cytoplasmic polyadenylation element binding protein 4)
- POLR2A (RNA polymerase II subunit A)
- ZC3HAV1 (zinc finger CCCH-type containing, antiviral 1)
- PFN1 (profilin 1)
- HMGA1 (high mobility group AT-hook 1)
- GPCPD1 (glycerophosphocholine phosphodiesterase 1)
- ENO2 (enolase 2)
- SEC31A (SEC31 homolog A, COPII component)
- AEBP2 (AE binding protein 2)
- RBM39 (RNA binding motif protein 39)
- HYCC1 (hyccin PI4KA lipid kinase complex subunit 1)
- MAML2 (mastermind like transcriptional coactivator 2)
- TENM4 (teneurin transmembrane protein 4)
- RTN4 (reticulon 4)
- IGFBP3 (insulin like growth factor binding protein 3)
- UBXN4 (UBX domain protein 4)
- LRP5 (LDL receptor related protein 5)
- FAM20C (FAM20C golgi associated secretory pathway kinase)
- PTBP3 (polypyrimidine tract binding protein 3)
- P4HA1 (prolyl 4-hydroxylase subunit alpha 1)
- TBL1XR1 (TBL1X/Y related 1)
- SOX5 (SRY-box transcription factor 5)
- TBC1D22A (TBC1 domain family member 22A)
- GATAD2B (GATA zinc finger domain containing 2B)
- TAS2R14 (taste 2 receptor member 14)
- ZNF292 (zinc finger protein 292)
- ARF4 (ARF GTPase 4)
- WDR45B (WD repeat domain 45B)
- CTSD (cathepsin D)
- NRIP1 (nuclear receptor interacting protein 1)
- BSG (basigin (Ok blood group))
- SLC5A3 (solute carrier family 5 member 3)
- TNS3 (tensin 3)
- RASSF8 (Ras association domain family member 8)
- GNPDA1 (glucosamine-6-phosphate deaminase 1)
- DPYD (dihydropyrimidine dehydrogenase)
- MAP1LC3B (microtubule associated protein 1 light chain 3 beta)
- LCORL (ligand dependent nuclear receptor corepressor like)
- KMT2E (lysine methyltransferase 2E (inactive))
- SMURF2 (SMAD specific E3 ubiquitin protein ligase 2)
- GNAS (GNAS complex locus)
- LGALS3BP (galectin 3 binding protein)
- NFKBIZ (NFKB inhibitor zeta)
- NUP58 (nucleoporin 58)
- RBM47 (RNA binding motif protein 47)
- ETV6 (ETS variant transcription factor 6)
- RNF145 (ring finger protein 145)
- LY6E (lymphocyte antigen 6 family member E)
- CYB5R3 (cytochrome b5 reductase 3)
- PCBP2 (poly(rC) binding protein 2)
- PUM2 (pumilio RNA binding family member 2)
- NPEPPS (aminopeptidase puromycin sensitive)
- N4BP2L2 (NEDD4 binding protein 2 like 2)
- PCNX4 (pecanex 4)
- RANBP17 (RAN binding protein 17)
- PRH1 (proline rich protein HaeIII subfamily 1)
- TGFA (transforming growth factor alpha)
- USP12 (ubiquitin specific peptidase 12)
- SOS1 (SOS Ras/Rac guanine nucleotide exchange factor 1)
- CARD16 (caspase recruitment domain family member 16)
- DENND5B (DENN domain containing 5B)
- FRY (FRY microtubule binding protein)
- SAR1A (secretion associated Ras related GTPase 1A)
- PDPK1 (3-phosphoinositide dependent protein kinase 1)
- DHX15 (DEAH-box helicase 15)
- RBMS3 (RNA binding motif single stranded interacting protein 3)
